Organism: Homo sapiens
Source: Harmonizome dataset LINCS L1000 CMAP Signatures of Differentially Expressed Genes for Small Molecules
Set type: small molecule perturbation
Association: gene-small molecule associations by differential expression of gene following small molecule perturbation
Measurement: gene expression by L1000 assay

Increased expression (48):
1060P11.3 ABCA1 ADIRF ARHGAP29 BEX4 BIRC3 CADM1 CAST CAV2 CCN2 CEMIP2 CRIP1 DPP4 EPHA3 FAM107A FHL1 FZD6 GCC2 GRN GSN GSTM3 HIP1R HPGD HSPA1A IFI27
IRF9 ISG15 JUND KLF4 MACF1 MFAP5 MINDY1 MT1F MT1M NOTCH2NLA NRCAM PAPSS2 PDCD4 PDZK1IP1 PINK1 PXDN QPCT RNASET2 TPP1 TSPAN13 TUFT1 VIM ZSCAN18

Decreased expression (83):
SPARC, THBS2, CD14, JCHAIN, CDK4, HMGB2, SUV39H1, PCNA, KIF20A, SRP72, NR2F1, CCDC86, BIRC5, PHGDH, CSTA, ANP32E, PTMA, TMPO, SFRP4, AUTS2, COL5A2, CCL19, CDK1, LTF, LBR,
CX3CR1, FCN1, ARHGDIB, NTS, TREM1, FABP5, PTGES, PON3, PLXNC1, PDLIM3, YKT6, AK4, GEM, POLE2, TRBC1, CCNF, TKT, SCGB1D2, APOBEC3B, VTCN1, TOP2A, SRSF6, PYCR1, FCER1A, NIBAN1,
SORL1, CLC, SMC4, CYP4F3, FKBP11, NKX3-1, NME1, UBE2C, LCK, RFC3, CXCL12, USP1, DKC1, EREG, C7, TMEM176B, GPNMB, IGL, CD8A, CCNA2, ODC1, ALDOA, SRSF7, PGD, SERPINE2,
PTGDS, ALDH1A3, SLC5A6, PAICS, SRSF3, CTSH, PLK1, ADORA2B

Gene list: BRD-K37764012_PF-3758309_HT29_24_h_1.11_um
